Organism: Homo sapiens
Source: Enrichr library HDSigDB Human 2021
Set type: gene signatures collected for Huntington's disease research
Resource: https://www.hdinhd.org/

Genes (31):
A4GALT, ASPHD2, BDH1, BMP2, BTG2, CFAP53, DGKH, FOS, GADD45B, GCH1, GJB5, H2BC11, HES1, ID1, KIF26A, KIF26B, KRT18, LGALS3, MYCN, ORM1, ORM2, PI16, PLCD3, PLK3, PNOC,
RBP4, SERPINE1, TESC, TM4SF1, TM4SF4, TMEM51

Gene set: Genes Down-Regulated In PC12 Htt-Q74 Vs PC12 Htt-Q23 Upon 36 H Of Induction PMID28499347
Study: PMID:28499347
